Set: CPC002 VCAP 24H-BRD-K56515112 (medrysone)-10.0
Species: Homo sapiens
Database: Enrichr library LINCS L1000 Chem Pert
Set type: genes differentially expressed after treatment with a drug or compound
Resource: https://clue.io/

Up-regulated or higher (66):
- ACSBG1 (acyl-CoA synthetase bubblegum family member 1)
- ADCYAP1 (adenylate cyclase activating polypeptide 1)
- ADH5 (alcohol dehydrogenase 5 (class III), chi polypeptide)
- ADO (2-aminoethanethiol dioxygenase)
- ADRA1A (adrenoceptor alpha 1A)
- AHR (aryl hydrocarbon receptor)
- AKAP13 (A-kinase anchoring protein 13)
- ANGPT2 (angiopoietin 2)
- APBB2 (amyloid beta precursor protein binding family B member 2)
- ARIH2 (ariadne RBR E3 ubiquitin protein ligase 2)
- ATF7IP (activating transcription factor 7 interacting protein)
- ATP6V0E1 (ATPase H+ transporting V0 subunit e1)
- C2 (complement C2)
- CASP6 (caspase 6)
- CCL17 (C-C motif chemokine ligand 17)
- CD93 (CD93 molecule)
- CDK10 (cyclin dependent kinase 10)
- CEP104 (centrosomal protein 104)
- CFH (complement factor H)
- CLEC16A (C-type lectin domain containing 16A)
- CSK (C-terminal Src kinase)
- CTNNAL1 (catenin alpha like 1)
- DCLK1 (doublecortin like kinase 1)
- DDX19A (DEAD-box helicase 19A)
- DPM2 (dolichyl-phosphate mannosyltransferase subunit 2, regulatory)
- DPT (dermatopontin)
- DPYD (dihydropyrimidine dehydrogenase)
- DTX3 (deltex E3 ubiquitin ligase 3)
- EHMT1 (euchromatic histone lysine methyltransferase 1)
- FANCL (FA complementation group L)
- FUT9 (fucosyltransferase 9)
- GNAI3 (G protein subunit alpha i3)
- GRIN1 (glutamate ionotropic receptor NMDA type subunit 1)
- GYG2 (glycogenin 2)
- HESX1 (HESX homeobox 1)
- HEXA (hexosaminidase subunit alpha)
- IKZF1 (IKAROS family zinc finger 1)
- IL16 (interleukin 16)
- INF2 (inverted formin 2)
- ING1 (inhibitor of growth family member 1)
- INO80B (INO80 complex subunit B)
- KCNK5 (potassium two pore domain channel subfamily K member 5)
- KLF9 (KLF transcription factor 9)
- MAGOHB (mago homolog B, exon junction complex subunit)
- MAP2K2 (mitogen-activated protein kinase kinase 2)
- MAU2 (MAU2 sister chromatid cohesion factor)
- ME2 (malic enzyme 2)
- MEIS3P1 (Meis homeobox 3 pseudogene 1)
- MELK (maternal embryonic leucine zipper kinase)
- MTMR7 (myotubularin related protein 7)
- NBR1 (NBR1 autophagy cargo receptor)
- NCR3 (natural cytotoxicity triggering receptor 3)
- NR0B1 (nuclear receptor subfamily 0 group B member 1)
- NR0B2 (nuclear receptor subfamily 0 group B member 2)
- NTRK2 (neurotrophic receptor tyrosine kinase 2)
- PLS1 (plastin 1)
- PPP2R5D (protein phosphatase 2 regulatory subunit B'delta)
- PRB1 (proline rich protein BstNI subfamily 1)
- PRKCI (protein kinase C iota)
- TM4SF1 (transmembrane 4 L six family member 1)
- TOR1AIP1 (torsin 1A interacting protein 1)
- TRIM2 (tripartite motif containing 2)
- XK (X-linked Kx blood group antigen, Kell and VPS13A binding protein)
- XPNPEP3 (X-prolyl aminopeptidase 3)
- ZKSCAN5 (zinc finger with KRAB and SCAN domains 5)
- ZNF132 (zinc finger protein 132)

Down-regulated or lower (33):
- AKR1C1 (aldo-keto reductase family 1 member C1)
- ATP6V0E1 (ATPase H+ transporting V0 subunit e1)
- ATXN10 (ataxin 10)
- BEX4 (brain expressed X-linked 4)
- CCNC (cyclin C)
- CCNH (cyclin H)
- CGRRF1 (cell growth regulator with ring finger domain 1)
- CHML (CHM like Rab escort protein)
- CIAO3 (cytosolic iron-sulfur assembly component 3)
- COL5A1 (collagen type V alpha 1 chain)
- CRYZ (crystallin zeta)
- CYBB (cytochrome b-245 beta chain)
- CYP2D6 (cytochrome P450 family 2 subfamily D member 6 (gene/pseudogene))
- DAXX (death domain associated protein)
- DTNA (dystrobrevin alpha)
- EGFR (epidermal growth factor receptor)
- EPHB1 (EPH receptor B1)
- GFUS (GDP-L-fucose synthase)
- GM2A (ganglioside GM2 activator)
- GRID2 (glutamate ionotropic receptor delta type subunit 2)
- GTF2A1 (general transcription factor IIA subunit 1)
- HAVCR1 (hepatitis A virus cellular receptor 1)
- HSPG2 (heparan sulfate proteoglycan 2)
- KIF14 (kinesin family member 14)
- KIF3B (kinesin family member 3B)
- LRP10 (LDL receptor related protein 10)
- OXCT1 (3-oxoacid CoA-transferase 1)
- PLEKHH3 (pleckstrin homology, MyTH4 and FERM domain containing H3)
- PSME2 (proteasome activator subunit 2)
- RECK (reversion inducing cysteine rich protein with kazal motifs)
- TFDP1 (transcription factor Dp-1)
- TGFBR2 (transforming growth factor beta receptor 2)
- TRPM3 (transient receptor potential cation channel subfamily M member 3)
